# CPC006 HA1E 6H-pkcbeta inhibitor-10.0

Organism: Homo sapiens
Source: Enrichr library LINCS L1000 Chem Pert
Set type: genes differentially expressed after treatment with a drug or compound
Resource: https://clue.io/

Up-regulated or higher (17):
ITGB4 ITCH RGS2 LAMA2 ARHGAP28 NPRL3 HLA-DMA NOTCH1 ZNF10 TSKU GNL3L LINC01565 KCNH6 CCDC81 JPT2 IGSF3 ADH5

Down-regulated or lower (27):
- ACOX1 (acyl-CoA oxidase 1)
- ADI1 (acireductone dioxygenase 1)
- AGER (advanced glycosylation end-product specific receptor)
- ASF1B (anti-silencing function 1B histone chaperone)
- ATP2A3 (ATPase sarcoplasmic/endoplasmic reticulum Ca2+ transporting 3)
- ATXN2L (ataxin 2 like)
- BMP8B (bone morphogenetic protein 8b)
- COX7B (cytochrome c oxidase subunit 7B)
- CTTN (cortactin)
- CUL5 (cullin 5)
- DPT (dermatopontin)
- EDA2R (ectodysplasin A2 receptor)
- ERLIN2 (ER lipid raft associated 2)
- GTF2E2 (general transcription factor IIE subunit 2)
- HAX1 (HCLS1 associated protein X-1)
- HEATR1 (HEAT repeat containing 1)
- MFNG (MFNG O-fucosylpeptide 3-beta-N-acetylglucosaminyltransferase)
- PHKG2 (phosphorylase kinase catalytic subunit gamma 2)
- PKP3 (plakophilin 3)
- PPID (peptidylprolyl isomerase D)
- PPIG (peptidylprolyl isomerase G)
- PPP1R14B (protein phosphatase 1 regulatory inhibitor subunit 14B)
- PTK2B (protein tyrosine kinase 2 beta)
- PTPN13 (protein tyrosine phosphatase non-receptor type 13)
- SPINK2 (serine peptidase inhibitor Kazal type 2)
- TFDP1 (transcription factor Dp-1)
- TP53BP1 (tumor protein p53 binding protein 1)
